Allopurinol_CHP-212
Homo sapiens, Harmonizome dataset Tahoe Therapeutics Tahoe 100M Perturbation Atlas

Allopurinol perturbation in CHP-212 cell line (Tahoe Therapeutics)

Set type: drug perturbation
Association: gene-drug perturbation associations by differential expression of gene following drug perturbation
Measurement: gene expression by RNA-seq

Increased expression (100):
- DDX1 (DEAD-box helicase 1)
- HSP90AB1 (heat shock protein 90 alpha family class B member 1)
- EEF2 (eukaryotic translation elongation factor 2)
- DSCAM (DS cell adhesion molecule)
- LUC7L3 (LUC7 like 3 pre-mRNA splicing factor)
- LPIN1 (lipin 1)
- HSP90AA1 (heat shock protein 90 alpha family class A member 1)
- GBE1 (1,4-alpha-glucan branching enzyme 1)
- PCBP2 (poly(rC) binding protein 2)
- PRRC2C (proline rich coiled-coil 2C)
- TRIB2 (tribbles pseudokinase 2)
- COL3A1 (collagen type III alpha 1 chain)
- WDR43 (WD repeat domain 43)
- PPM1D (protein phosphatase, Mg2+/Mn2+ dependent 1D)
- SPTBN1 (spectrin beta, non-erythrocytic 1)
- AGAP1 (ArfGAP with GTPase domain, ankyrin repeat and PH domain 1)
- TLE4 (TLE family member 4, transcriptional corepressor)
- AKAP12 (A-kinase anchoring protein 12)
- TOP2A (DNA topoisomerase II alpha)
- VCL (vinculin)
- PTMA (prothymosin alpha)
- KMT2C (lysine methyltransferase 2C)
- MYH9 (myosin heavy chain 9)
- NPM1 (nucleophosmin 1)
- APP (amyloid beta precursor protein)
- HNRNPH1 (heterogeneous nuclear ribonucleoprotein H1)
- OGA (O-GlcNAcase)
- VIM (vimentin)
- SRRM2 (serine/arginine repetitive matrix 2)
- SPARC (secreted protein acidic and cysteine rich)
- EIF3A (eukaryotic translation initiation factor 3 subunit A)
- MYCN (MYCN proto-oncogene, bHLH transcription factor)
- BIRC6 (baculoviral IAP repeat containing 6)
- RB1CC1 (RB1 inducible coiled-coil 1)
- DDIT4 (DNA damage inducible transcript 4)
- ARIH1 (ariadne RBR E3 ubiquitin protein ligase 1)
- SPAG9 (sperm associated antigen 9)
- ZC3H11A (zinc finger CCCH-type containing 11A)
- EIF4A1 (eukaryotic translation initiation factor 4A1)
- CENPF (centromere protein F)
- GRB2 (growth factor receptor bound protein 2)
- SETD2 (SET domain containing 2, histone lysine methyltransferase)
- VMP1 (vacuole membrane protein 1)
- SREBF2 (sterol regulatory element binding transcription factor 2)
- POTEF (POTE ankyrin domain family member F)
- YTHDC1 (YTH N6-methyladenosine RNA binding protein C1)
- LPP (LIM domain containing preferred translocation partner in lipoma)
- KIF5B (kinesin family member 5B)
- NUCKS1 (nuclear casein kinase and cyclin dependent kinase substrate 1)
- HNRNPC (heterogeneous nuclear ribonucleoprotein C)
- ENAH (ENAH actin regulator)
- HNRNPA2B1 (heterogeneous nuclear ribonucleoprotein A2/B1)
- SRSF1 (serine and arginine rich splicing factor 1)
- MKI67 (marker of proliferation Ki-67)
- EIF4B (eukaryotic translation initiation factor 4B)
- XPO1 (exportin 1)
- HSPA8 (heat shock protein family A (Hsp70) member 8)
- ASCC3 (activating signal cointegrator 1 complex subunit 3)
- YWHAG (tyrosine 3-monooxygenase/tryptophan 5-monooxygenase activation protein gamma)
- RPTOR (regulatory associated protein of MTOR complex 1)
- DPH6 (diphthamine biosynthesis 6)
- TNRC6A (trinucleotide repeat containing adaptor 6A)
- MBNL1 (muscleblind like splicing regulator 1)
- KDM4C (lysine demethylase 4C)
- CSNK1A1 (casein kinase 1 alpha 1)
- ACBD3 (acyl-CoA binding domain containing 3)
- HIVEP2 (HIVEP zinc finger 2)
- MED13L (mediator complex subunit 13L)
- MLLT10 (MLLT10 histone lysine methyltransferase DOT1L cofactor)
- MED13 (mediator complex subunit 13)
- TPM3 (tropomyosin 3)
- PPFIBP1 (PPFIB scaffold protein 1)
- AHCTF1 (AT-hook containing transcription factor 1)
- GALNT2 (polypeptide N-acetylgalactosaminyltransferase 2)
- PCM1 (pericentriolar material 1)
- RBM25 (RNA binding motif protein 25)
- ANKRD17 (ankyrin repeat domain 17)
- ATXN2 (ataxin 2)
- TBL1XR1 (TBL1X/Y related 1)
- MSI2 (musashi RNA binding protein 2)
- USP34 (ubiquitin specific peptidase 34)
- NFE2L1 (NFE2 like bZIP transcription factor 1)
- MDM2 (MDM2 proto-oncogene)
- CEMIP (cell migration inducing hyaluronidase 1)
- FAM13A (family with sequence similarity 13 member A)
- DYNC2H1 (dynein cytoplasmic 2 heavy chain 1)
- HNRNPA1 (heterogeneous nuclear ribonucleoprotein A1)
- DYNC1H1 (dynein cytoplasmic 1 heavy chain 1)
- ANKRD11 (ankyrin repeat domain 11)
- BNIP3L (BCL2 interacting protein 3 like)
- LMNA (lamin A/C)
- DHX9 (DExH-box helicase 9)
- ABL2 (ABL proto-oncogene 2, non-receptor tyrosine kinase)
- YWHAE (tyrosine 3-monooxygenase/tryptophan 5-monooxygenase activation protein epsilon)
- VEGFA (vascular endothelial growth factor A)
- HNRNPM (heterogeneous nuclear ribonucleoprotein M)
- NUFIP2 (nuclear FMR1 interacting protein 2)
- DST (dystonin)
- COL1A1 (collagen type I alpha 1 chain)
- PTGES3 (prostaglandin E synthase 3)

Decreased expression (100):
- IGF2 (insulin like growth factor 2)
- GAPDH (glyceraldehyde-3-phosphate dehydrogenase)
- NRG1 (neuregulin 1)
- GULP1 (GULP PTB domain containing engulfment adaptor 1)
- HSPA5 (heat shock protein family A (Hsp70) member 5)
- LSAMP (limbic system associated membrane protein)
- PTPRD (protein tyrosine phosphatase receptor type D)
- CADM2 (cell adhesion molecule 2)
- NCAM2 (neural cell adhesion molecule 2)
- RBMS3 (RNA binding motif single stranded interacting protein 3)
- RPL35A (ribosomal protein L35a)
- LGR5 (leucine rich repeat containing G protein-coupled receptor 5)
- MEIS2 (Meis homeobox 2)
- RPL23 (ribosomal protein L23)
- MEF2A (myocyte enhancer factor 2A)
- SCN9A (sodium voltage-gated channel alpha subunit 9)
- DLC1 (DLC1 Rho GTPase activating protein)
- SYT1 (synaptotagmin 1)
- NAMPT (nicotinamide phosphoribosyltransferase)
- FMN1 (formin 1)
- NPEPPS (aminopeptidase puromycin sensitive)
- TMSB10 (thymosin beta 10)
- MAP3K2 (mitogen-activated protein kinase kinase kinase 2)
- UNC5C (unc-5 netrin receptor C)
- CDH10 (cadherin 10)
- ERRFI1 (ERBB receptor feedback inhibitor 1)
- HAND2 (heart and neural crest derivatives expressed 2)
- ATRNL1 (attractin like 1)
- DIAPH2 (diaphanous related formin 2)
- ROBO2 (roundabout guidance receptor 2)
- RPLP1 (ribosomal protein lateral stalk subunit P1)
- PDE3A (phosphodiesterase 3A)
- HSP90B1 (heat shock protein 90 beta family member 1)
- NREP (neuronal regeneration related protein)
- CRH (corticotropin releasing hormone)
- ST6GALNAC3 (ST6 N-acetylgalactosaminide alpha-2,6-sialyltransferase 3)
- PLAT (plasminogen activator, tissue type)
- ITGA1 (integrin subunit alpha 1)
- AHR (aryl hydrocarbon receptor)
- ZBTB20 (zinc finger and BTB domain containing 20)
- CPED1 (cadherin like and PC-esterase domain containing 1)
- CACNA2D1 (calcium voltage-gated channel auxiliary subunit alpha2delta 1)
- DKK2 (dickkopf Wnt signaling pathway inhibitor 2)
- RHOBTB3 (Rho related BTB domain containing 3)
- SLC25A37 (solute carrier family 25 member 37)
- ENO1 (enolase 1)
- IFI16 (interferon gamma inducible protein 16)
- GNG2 (G protein subunit gamma 2)
- PRKD1 (protein kinase D1)
- KLHL13 (kelch like family member 13)
- SOS1 (SOS Ras/Rac guanine nucleotide exchange factor 1)
- NRP1 (neuropilin 1)
- STC1 (stanniocalcin 1)
- MBNL2 (muscleblind like splicing regulator 2)
- NDRG1 (N-myc downstream regulated 1)
- LIMS1 (LIM zinc finger domain containing 1)
- ZNF804A (zinc finger protein 804A)
- RAP1B (RAP1B, member of RAS oncogene family)
- ADGRL2 (adhesion G protein-coupled receptor L2)
- DNM3 (dynamin 3)
- RPS24 (ribosomal protein S24)
- NALF1 (NALCN channel auxiliary factor 1)
- BCAS3 (BCAS3 microtubule associated cell migration factor)
- RBPJ (recombination signal binding protein for immunoglobulin kappa J region)
- RPL38 (ribosomal protein L38)
- KDM5B (lysine demethylase 5B)
- LINGO2 (leucine rich repeat and Ig domain containing 2)
- IER3 (immediate early response 3)
- IMMP2L (inner mitochondrial membrane peptidase subunit 2)
- COL18A1 (collagen type XVIII alpha 1 chain)
- DNAH14 (dynein axonemal heavy chain 14)
- TOX (thymocyte selection associated high mobility group box)
- TBC1D19 (TBC1 domain family member 19)
- EPHA3 (EPH receptor A3)
- FRMD4A (FERM domain containing 4A)
- WSB1 (WD repeat and SOCS box containing 1)
- TMTC2 (transmembrane O-mannosyltransferase targeting cadherins 2)
- RPS21 (ribosomal protein S21)
- ATRX (ATRX chromatin remodeler)
- LRFN5 (leucine rich repeat and fibronectin type III domain containing 5)
- FAM162A (family with sequence similarity 162 member A)
- RANBP17 (RAN binding protein 17)
- H1-0 (H1.0 linker histone)
- PCDH9 (protocadherin 9)
- MGAT5 (alpha-1,6-mannosylglycoprotein 6-beta-N-acetylglucosaminyltransferase)
- PLPP1 (phospholipid phosphatase 1)
- UBR5 (ubiquitin protein ligase E3 component n-recognin 5)
- ARID1B (AT-rich interaction domain 1B)
- RPS5 (ribosomal protein S5)
- STXBP5 (syntaxin binding protein 5)
- BICD1 (BICD cargo adaptor 1)
- KCNIP4 (potassium voltage-gated channel interacting protein 4)
- PTEN (phosphatase and tensin homolog)
- ADGRB3 (adhesion G protein-coupled receptor B3)
- P4HA1 (prolyl 4-hydroxylase subunit alpha 1)
- EPHA6 (EPH receptor A6)
- CPEB4 (cytoplasmic polyadenylation element binding protein 4)
- LIMCH1 (LIM and calponin homology domains 1)
- SIK2 (salt inducible kinase 2)
- DENND1A (DENN domain containing 1A)
